Gene list: SMARCA2
Species: Homo sapiens
Database: Harmonizome dataset CM4AI KOLF21J CRISPRi Gene Perturbation Atlas
Description: SWI/SNF related, matrix associated, actin dependent regulator of chromatin, subfamily a, member 2. The protein encoded by this gene is a member of the SWI/SNF family of proteins and is highly similar to the brahma protein of Drosophila. Members of this family have helicase and ATPase activities and are thought to regulate transcription of certain genes by altering the chromatin structure around those genes. The encoded protein is part of the large ATP-dependent chromatin remodeling complex SNF/SWI, which is required for transcriptional activation of genes normally repressed by chromatin. Alternatively spliced transcript variants encoding different isoforms have been found for this gene, which contains a trinucleotide repeat (CAG) length polymorphism. [provided by RefSeq, Jan 2014] (NCBI Entrez Gene Database, 6595)
Set type: gene perturbation
Association: gene-gene perturbation associations by differential expression of gene A following perturbation of gene B
Measurement: gene expression by RNA-seq

Increased expression (267):
PRSS41, CCL3L3, SPINT3, LYNX1, ANKRD34A, ADGB, POSTN, RGL4, C3orf22, PTGER2, GNAT2, PRODH, NFAM1, CSMD3, CELA3A, PCDHB9, HGD, HES7, OSGIN1, TNFSF15, MYBPC3, AMTN, OR10A6, SGPP2, PTH2,
GMFG, MLNR, COL15A1, MAS1, KIAA1755, SLC10A5, STAP1, RASGRF1, RBP4, ANKRD30A, OR6B1, GPD1, CACNG3, LPA, MYL7, IKZF3, NPIPA8, WNT8B, HBD, TREML2, HLA-DRB5, BFSP2, IL16, LGALS2, RNF133,
HLA-DPA1, TMC2, LPO, SLC71A2, SIM1, PLN, EDRF1, FOXC1, MYPN, GC, OR51M1, UGT2B4, DLK2, GDF7, PABPC1L2B, CXCL13, CD300LF, SAXO5, EPCIP, IRF2-DT, EZHIP, ACP4, DIPK1C, RTL9, DERPC,
GOLGA6L7, CES4A, RAG1, SBSN, SLAMF1, NHLRC4, TMPRSS11D, SOX1, SLC5A1, ZSCAN5B, SCG2, SCN2B, SPAM1, HTR5A, CX3CL1, SCGB3A1, HCRTR1, CFHR4, FOXL1, OVOL3, CD46, DAO, TNFRSF19, TUBA3E, PCDHA2,
SLC35D3, ACTL8, ERAS, FPR3, TBX22, GLUD2, POPDC2, SPRN, KLK12, GOLGA6D, LRRC46, LY6G6D, LRRN4, TGFB1I1, ABCG8, CNTF, FNDC9, NACA2, PCDHGB2, COL11A2, CMTM2, PLA2G5, FLRT3, ADAM12, TBPL2,
ITGB7, PRR35, ZCCHC12, CT55, NUPR1, MEIS1, PLA2G2C, PLET1, SPINK9, HKDC1, GLIPR1, ENTPD3, DRD3, KLF9, CYP2A6, LCNL1, POF1B, SYNE3, KLHL1, HRCT1, VNN2, S100Z, VWA3B, FAIM2, NUTM2F,
MAGEA9B, SERPINB3, CYP2C19, PRPH2, CETP, STRC, MB, PTCRA, ITGAX, VAV1, GOLGA8K, IL10RA, AGBL4, BMP6, ANGPTL5, GPR17, GPR62, SCN3A, PAGE2B, EPX, ACSM1, SMPD1, TMIGD3, TMIGD2, STMND1,
RELN, PRAM1, SH2D3A, SP100, ZNF514, CRLS1, NAA35, LIF, FCRL5, USP22, STAT1, BICD1, PAQR3, CAND1, GALK1, AFMID, PLEC, TAF1D, RPRD2, VCF2, SREK1, THRB, SIL1, EYA4, TYW5,
MAD2L1BP, COG5, INSM1, DIPK1B, PLCD3, ARHGAP30, CYP27B1, TMEM255A, GABRP, PLEKHO1, SCAF11, UNK, NGFR, IGF2BP2, SFXN2, CAMK1, LNX2, SH2D5, PRKCI, KRT19, XPR1, XYLB, ZIC4, STOX2, SAR1B,
ZNF586, LRRN1, SCX, TECR, IDH3A, NUDT8, LRRC37A, ZNF644, CHST15, ZZEF1, DTNBP1, THSD7A, TRERF1, ARHGAP33, LRRC40, SLC1A2, RBP1, NFYB, PRRC2A, P4HTM, GALNT16, TSR1, CHP1, MTMR1, TBC1D12,
HS6ST2, ELAC1, SLC9C1, CYRIA, LXN, IGFLR1, NAT10, EFNA5, UBE2K, CANX, ZCCHC9, YKT6, BBS4, DNMT3B, NID1, DCPH1, FBXL7

Decreased expression (126):
- OLFML2A (olfactomedin like 2A)
- SPAG4 (sperm associated antigen 4)
- CENPU (centromere protein U)
- ZNF17 (zinc finger protein 17)
- SEC22C (SEC22 homolog C, vesicle trafficking protein)
- YWHAG (tyrosine 3-monooxygenase/tryptophan 5-monooxygenase activation protein gamma)
- ZMYND12 (zinc finger MYND-type containing 12)
- PYGO1 (pygopus family PHD finger 1)
- LOXHD1 (lipoxygenase homology PLAT domains 1)
- LINC02798 (long independently transcribed non-coding RNA 2798)
- PCDHA9 (protocadherin alpha 9)
- SPATA12 (spermatogenesis associated 12)
- IFT70A (intraflagellar transport 70A)
- KRT7 (keratin 7)
- PNMA8C (PNMA family member 8C)
- LUC7L (LUC7 like)
- CD86 (CD86 molecule)
- DLK1 (delta like non-canonical Notch ligand 1)
- ZNF99 (zinc finger protein 99)
- P2RY2 (purinergic receptor P2Y2)
- CELA2B (chymotrypsin like elastase 2B)
- PNLDC1 (PARN like ribonuclease domain containing exonuclease 1)
- GREM2 (gremlin 2, DAN family BMP antagonist)
- SHISA3 (shisa family member 3)
- SUSD2 (sushi domain containing 2)
- HSD3B7 (hydroxy-delta-5-steroid dehydrogenase, 3 beta- and steroid delta-isomerase 7)
- MEIKIN (meiotic kinetochore factor)
- ACOT12 (acyl-CoA thioesterase 12)
- CPLX1 (complexin 1)
- SPINK1 (serine peptidase inhibitor Kazal type 1)
- PRR22 (proline rich 22)
- SLC22A9 (solute carrier family 22 member 9)
- C11orf86 (chromosome 11 open reading frame 86)
- ST8SIA4 (ST8 alpha-N-acetyl-neuraminide alpha-2,8-sialyltransferase 4)
- ACADL (acyl-CoA dehydrogenase long chain)
- AGTR1 (angiotensin II receptor type 1)
- ADGRG1 (adhesion G protein-coupled receptor G1)
- C1orf202 (chromosome 1 open reading frame 202)
- NIBAN3 (niban apoptosis regulator 3)
- SLC45A1 (solute carrier family 45 member 1)
- ABCB1 (ATP binding cassette subfamily B member 1)
- GLRB (glycine receptor beta)
- H4C11 (H4 clustered histone 11)
- TMEM204 (transmembrane protein 204)
- ADRB2 (adrenoceptor beta 2)
- KLF5 (KLF transcription factor 5)
- FAM186A (family with sequence similarity 186 member A)
- TSLP (thymic stromal lymphopoietin)
- LOC124903233 (uncharacterized LOC124903233)
- SEMA3G (semaphorin 3G)
- KLB (klotho beta)
- HEBP2 (heme binding protein 2)
- LGR5 (leucine rich repeat containing G protein-coupled receptor 5)
- SDHAF1 (succinate dehydrogenase complex assembly factor 1)
- ATP6V0C (ATPase H+ transporting V0 subunit c)
- ABHD14A (abhydrolase domain containing 14A)
- CALY (calcyon neuron specific vesicular protein)
- SLX9 (SLX9 ribosome biogenesis factor)
- CD302 (CD302 molecule)
- HECA (HECA ribonucleoprotein granule regulator)
- STAB2 (stabilin 2)
- ATOX1 (antioxidant 1 copper chaperone)
- HIVEP3 (HIVEP zinc finger 3)
- S100A16 (S100 calcium binding protein A16)
- SRCIN1 (SRC kinase signaling inhibitor 1)
- UBL5 (ubiquitin like 5)
- APAF1 (apoptotic peptidase activating factor 1)
- PLCG2 (phospholipase C gamma 2)
- ZHX3 (zinc fingers and homeoboxes 3)
- POLR3H (RNA polymerase III subunit H)
- APOC1 (apolipoprotein C1)
- MBNL1 (muscleblind like splicing regulator 1)
- NSRP1 (nuclear speckle splicing regulatory protein 1)
- TSR2 (TSR2 ribosome maturation factor)
- TRPC6 (transient receptor potential cation channel subfamily C member 6)
- SEPTIN10 (septin 10)
- KCTD2 (potassium channel tetramerization domain containing 2)
- RPLP1 (ribosomal protein lateral stalk subunit P1)
- CCR5AS (CCR5 antisense RNA)
- ALDH1L2 (aldehyde dehydrogenase 1 family member L2)
- RRBP1 (ribosome binding protein 1)
- ATP7B (ATPase copper transporting beta)
- MEMO1 (mediator of cell motility 1)
- ZDHHC23 (zDHHC palmitoyltransferase 23)
- SRSF8 (serine and arginine rich splicing factor 8)
- ZNF502 (zinc finger protein 502)
- CCDC102B (coiled-coil domain containing 102B)
- SARAF (store-operated calcium entry associated regulatory factor)
- CPNE2 (copine 2)
- NUS1 (NUS1 dehydrodolichyl diphosphate synthase subunit)
- TIMM10B (translocase of inner mitochondrial membrane 10B)
- SPRED3 (sprouty related EVH1 domain containing 3)
- ITGA4 (integrin subunit alpha 4)
- GABRB1 (gamma-aminobutyric acid type A receptor subunit beta1)
- SMPDL3A (sphingomyelin phosphodiesterase acid like 3A)
- RPP21 (ribonuclease P subunit p21)
- SYNDIG1 (synapse differentiation inducing 1)
- IGSF23 (immunoglobulin superfamily member 23)
- RITA1 (RBPJ interacting and tubulin associated 1)
- ACSM3 (acyl-CoA synthetase medium chain family member 3)
- ZNF331 (zinc finger protein 331)
- ZNF837 (zinc finger protein 837)
- TMEM74B (transmembrane protein 74B)
- CAV2 (caveolin 2)
- RALGDS (ral guanine nucleotide dissociation stimulator)
- KIF11 (kinesin family member 11)
- DPYD (dihydropyrimidine dehydrogenase)
- PAFAH1B2 (platelet activating factor acetylhydrolase 1b catalytic subunit 2)
- LAS1L (LAS1 like ribosome biogenesis factor)
- ANAPC11 (anaphase promoting complex subunit 11)
- TRIM32 (tripartite motif containing 32)
- RPS6KA4 (ribosomal protein S6 kinase A4)
- PRDM14 (PR/SET domain 14)
- IMP4 (IMP U3 small nucleolar ribonucleoprotein 4)
- ISY1 (ISY1 spliceosome associated protein)
- DCTN3 (dynactin subunit 3)
- TRNP1 (TMF1 regulated nuclear protein 1)
- PPP4C (protein phosphatase 4 catalytic subunit)
- CRTAP (cartilage associated protein)
- IPO11 (importin 11)
- METTL22 (methyltransferase 22, Kin17 lysine)
- SEC11C (SEC11 homolog C, signal peptidase complex subunit)
- CAPZA2 (capping actin protein of muscle Z-line subunit alpha 2)
- LRATD2 (LRAT domain containing 2)
- LMBRD1 (LMBR1 domain containing 1)
- FOXP4 (forkhead box P4)
